Organism: Homo sapiens
Source: Harmonizome dataset Tahoe Therapeutics Tahoe 100M Perturbation Atlas
Set type: drug perturbation
Association: gene-drug perturbation associations by differential expression of gene following drug perturbation
Measurement: gene expression by RNA-seq

Increased expression (100):
EGFR THSD4 ASPH PTPRM INTS6 SHANK2 PDLIM5 PDE4D GRAMD1B HSPA8 KCNMA1 CEMIP HSP90B1 FNDC3B HOMER1 CAPZA2 RPS3 MAML3 SCEL PITPNC1 MYOF ZSWIM6 LPP MACF1 NPM1
NPAS2 MYH9 EFNA5 SMAD3 SMYD3 AP1S3 RIMS2 AHNAK AGAP1 SLTM FLNB HSP90AA1 RPL3 IMMP2L IGF1R ASAP1 PSD3 SLC35F3 SVIL RNF213 APP MCU RPS4X AHNAK2 AKAP13
CMIP ANXA2 CTBP2 CATSPERB KRT86 HNRNPA2B1 CUX1 CEACAM6 MTHFD2L LMO7 BCAR3 MIPOL1 SMOC1 SAMD4A DOCK5 BZW1 TANC2 PKM MPRIP RPLP1 ANKRD11 NTSR1 MYO1E NHS PTMA
AKAP12 DSPP EIF4G3 CCND1 TNS3 DIP2B SP100 PRKCA PPP6R3 RPS7 HSP90AB1 MYO5B HERC4 KDM3B ERRFI1 LGALS12 RASAL2 ABCC3 IGFBP5 RPL37A VCL POTEF PTPRN2 HIVEP2 SLC9A1

Decreased expression (100):
GAPDH, ERO1A, TXNRD1, NDRG1, PHLDA1, FTH1, PTGS2, JMJD1C, PABPC1, CES1, OSMR, MT2A, BLZF1, UBC, EGR1, GPRC5A, KDM2A, LAMA4, ZMYND8, SPAG9, RABGEF1, LRP1B, RBPJ, GCLC, CYP24A1,
AGO2, BTG1, SEC31A, TMTC2, PRRC2C, ASH1L, NGLY1, CCNL1, NPC1, TMSB10, ANKRD12, ZBTB20, PATJ, SYAP1, P4HA1, CCNI, YWHAZ, BRWD1, BIRC6, SOD2, REL, TSC22D2, CD55, RTN4, PDIA3,
RAB1A, OGA, S100A10, PPFIA1, P4HB, STC1, LANCL2, AKAP9, WDR45B, RSF1, MGAT4C, USP34, TES, ELL2, AREG, FNIP1, CAPZA1, NBEAL1, KMT2A, ELF3, MT1X, RICTOR, TMEM165, TMEM87A, PTEN,
YEATS2, ARL5B, MAP3K2, NAMPT, SEPTIN2, SMG1, RNF19A, CXCL8, F11R, B2M, UBE2D3, TPT1, CPE, ZNF292, OFD1, MCL1, MYO1B, SLC38A1, CYFIP1, AFF4, RUNX1, RBM25, ARID2, MON2, RAP2B

Gene set: Ivermectin_NCI-H1573
Ivermectin perturbation in NCI-H1573 cell line (Tahoe Therapeutics)
